Morphothebaine
Homo sapiens, Enrichr library LINCS L1000 Chem Pert Consensus Sigs

Set type: genes differentially expressed after treatment with a drug or compound
Resource: https://maayanlab.cloud/sigcom-lincs/#/Download

Up-regulated or higher (244):
TUBB4B, GSTA4, GRWD1, ST3GAL4, CLEC11A, CCDC69, TMEM230, S100A11, GAS2L1, ARL4C, VPS28, UNG, NR2F1, G0S2, MAP4K4, NPIPB3, ECM2, S100A2, CDC42SE1, FCGBP, HPGD, MLPH, ISLR, CYP3A5, KLF10,
NLRP2, JADE2, CES1, SGCB, COL6A1, ALDH3B1, STXBP2, SEMA3C, HOXC6, ZBTB20, TSPAN5, ID1, RFC2, AGR2, POLE2, TUG1, CITED2, IARS2, KLK8, PDGFRA, FERMT1, AHNAK2, IGSF3, ARHGDIB, LAGE3,
COLEC12, IDH3B, ANXA2, HEBP2, STEAP3, GRAMD1C, HAL, S100A10, ABCA1, LRRC15, MUC4, LAMA2, MAF, S100A7, PLAC8, SERPINF1, PI3, PUDP, PLAT, CX3CR1, MYOF, TYRO3, MTMR11, MALL, NOP56,
PLIN1, FAM3C, DNAAF5, PLXNB2, VPS16, SVIL, MCM6, C7, S100A9, NID2, BPHL, HOXB7, HNRNPA0, ADA, CALR, STS, COL5A2, DCN, TIMM8B, ACTA2, APRT, SLC37A4, LRRC17, ID4, RBP1,
TMEM164, SMAGP, ZNF665, DBI, RBKS, SEMA5A, CD14, EXPH5, CDK6, GJA1, RHOBTB3, NINL, MRPS2, TSPAN8, HOXB2, DCPS, IRAK1, MAGED1, FLRT2, SYNE2, GATA6, CFD, GLDC, KANK1, RIN2,
OLFML3, GATM, GPM6A, CLDN10, NAV3, SLC26A2, DLD, TPSB2, CHL1, TARDBP, JRKL, F3, ABCA8, KIF4A, CA12, LAMB1, KCTD12, TPSAB1, AEBP1, COG2, CDC25B, EFEMP1, TAGLN, MXRA5, GINS1,
CYP4B1, RPS4Y1, ZNF185, FABP7, VIPR1, FBLN1, GPATCH8, FEZ2, GPR153, ANXA1, PTPRE, ALDH3A2, BRINP3, MAP3K5, CD99, DPYSL3, KLK10, ASB13, ACAD8, KRT19, S100A8, FHOD3, CHST3, SLC4A4, ZFPM2,
SCYL3, AHNAK, NOTCH2, TSPO, GAS1, ARID5B, PVALB, ADARB1, HOPX, LPL, PAK6, ZNF264, RPL39L, POSTN, CENPE, VCAN, BLNK, LAMP5, HLTF, NDUFS6, IGFBP4, DIP2C, FABP4, PAXIP1, CRYBG1,
ALOX5AP, SPINK1, ACSL5, SYNPO, COL3A1, HOXC4, PTPRA, SLC27A3, PDLIM1, NACC2, CCNE2, LMNB1, PAEP, ABCC3, NBPF10, FEZ1, ENC1, AKAP9, F13A1, POMZP3, PODXL, ACO1, ZC3H4, NSG1, DEFB1,
KDELR3, PXDN, RARRES2, CD36, MKKS, CTNND1, CILP, INAVA, CAV2, PCNA, LTBP1, KLHDC8A, SRPX, EPB41L4B, MYO5C, IMPA2, NOTCH2NLA, NDRG1, CDC20

Down-regulated or lower (244):
BASP1, ABL1, RNF167, SLC6A14, RNF128, DPYSL4, RSL24D1, SEL1L3, MEOX1, CXCL9, GREM1, PRSS8, MED21, CAPN6, SHMT2, MCOLN1, FKBP11, CADM1, CXCL6, ARG2, GEM, FGF13, ABAT, EIF1B, RSAD2,
SV2C, PCP4, SELE, HSPA1A, PTP4A1, EIF2AK3, SEC62, MMP10, SERP1, DDIT3, SLC16A1, CD46, TSPYL5, CCNC, HSPA5, NR4A1, COXFA4L2, SQSTM1, IGSF1, ETNK1, PTHLH, TMED5, MXI1, FBN2, TAC1,
CXCL13, PHGDH, CEACAM1, TNFRSF12A, CCDC47, MX1, CDC34, INHBE, STOM, PLD3, EPS8, CLU, PSAT1, CFB, ALCAM, TRIB3, IL11, ZNF263, ETNPPL, ALAS2, KCNG1, WIF1, ISG20, SLC7A1, RBPJ,
BEX1, ATP6V1D, PRKACB, SCG5, FNDC3A, SDC2, SPHK1, CCDC86, FAM117A, MMP12, TMT1A, ATP6V0B, ASCL1, FBXO11, PLOD2, JMJD6, NETO2, TFF3, PBK, GDF15, HMGCS1, LITAF, VEGFA, CD27, FTH1,
ADAT1, UFM1, DRAM1, GYPA, PAX5, TARP, STK17A, SEZ6L2, MT1G, CYP1B1, GANAB, ANXA3, RGS2, PRKAR1A, SLC39A14, OLFM4, CRABP1, SERPINI1, HSPA13, MTHFD2, CXCL1, ENPP2, FGL2, PCSK1, MCAM,
ICAM1, TAPBPL, EPB42, RUBCNL, CLDN3, UCHL1, SOCS1, UGT2B28, DDIT4, TPP1, ZNF165, SEC14L1, HERPUD1, CD55, CLGN, CCR7, HYOU1, IDO1, PLK2, EPCAM, OSBPL10, DNAJC6, GSPT1, BANK1, ROBO1,
TIMM9, STC2, DNAJA3, POU2AF1, TUBB6, DNAJB9, CDKN1A, COL15A1, RBPMS, CXCL10, ACP5, DNAJB1, EIF4EBP1, DCLK1, CXCL5, SLCO3A1, CX3CL1, MMP9, MT1F, FOXF1, INHBA, TGFBI, XCL1, NFIL3, EIF5A,
E2F2, CEACAM8, DLK1, KCNK3, VCAM1, SYT1, OSER1, PPBP, SPOCK1, NEBL, CD86, INSM1, NCAM1, RNF114, HHEX, FZD5, ELL2, GCLM, LDOC1, LRPPRC, IFRD1, JCHAIN, HSPH1, F5, CA2,
SLC38A2, ARL8B, PITPNC1, DEFA4, MMP3, ASS1, ASNS, RGS5, PDIA3, XBP1, SERINC1, IGFBP5, GCH1, HMOX1, LGR5, CHAC1, SLC3A2, HBD, SCN3A, ACTB, P4HB, NEU1, SLC33A1, BIRC3, WBP2,
NTRK2, AHSP, LTB, SH3BGRL, CLIC4, RTN1, WDR45B, CD40, GRIA2, ACKR3, RYBP, SERPIND1, CYTIP, ETS2, HSPA6, DNAJC1, PRAME, CXCL11, SARAF
